Gene set: Rutin (trihydrate)_RPMI-7951
Species: Homo sapiens
Database: Harmonizome dataset Tahoe Therapeutics Tahoe 100M Perturbation Atlas
Description: Rutin (trihydrate) perturbation in RPMI-7951 cell line (Tahoe Therapeutics)
Set type: drug perturbation
Association: gene-drug perturbation associations by differential expression of gene following drug perturbation
Measurement: gene expression by RNA-seq

Increased expression (100):
- FN1 (fibronectin 1)
- MYH9 (myosin heavy chain 9)
- FNDC3B (fibronectin type III domain containing 3B)
- SOD2 (superoxide dismutase 2)
- HIF1A (hypoxia inducible factor 1 subunit alpha)
- STC1 (stanniocalcin 1)
- ITGB1 (integrin subunit beta 1)
- CXCL8 (C-X-C motif chemokine ligand 8)
- HNRNPA2B1 (heterogeneous nuclear ribonucleoprotein A2/B1)
- ANLN (anillin, actin binding protein)
- ZNF292 (zinc finger protein 292)
- CTNNB1 (catenin beta 1)
- MSN (moesin)
- SMAD3 (SMAD family member 3)
- XPO1 (exportin 1)
- HSP90AB1 (heat shock protein 90 alpha family class B member 1)
- SPTBN1 (spectrin beta, non-erythrocytic 1)
- NAV2 (neuron navigator 2)
- CEMIP (cell migration inducing hyaluronidase 1)
- USP9X (ubiquitin specific peptidase 9 X-linked)
- STAT1 (signal transducer and activator of transcription 1)
- TGM2 (transglutaminase 2)
- HUWE1 (HECT, UBA and WWE domain containing E3 ubiquitin protein ligase 1)
- PGK1 (phosphoglycerate kinase 1)
- JARID2 (jumonji and AT-rich interaction domain containing 2)
- KDM3A (lysine demethylase 3A)
- ACTN4 (actinin alpha 4)
- PLEC (plectin)
- YWHAQ (tyrosine 3-monooxygenase/tryptophan 5-monooxygenase activation protein theta)
- YWHAZ (tyrosine 3-monooxygenase/tryptophan 5-monooxygenase activation protein zeta)
- BHLHE40 (basic helix-loop-helix family member e40)
- ELL2 (elongation factor for RNA polymerase II 2)
- CORO1C (coronin 1C)
- RAD23B (RAD23 nucleotide excision repair protein B)
- MACF1 (microtubule actin crosslinking factor 1)
- GBE1 (1,4-alpha-glucan branching enzyme 1)
- HNRNPU (heterogeneous nuclear ribonucleoprotein U)
- SNAP25 (synaptosome associated protein 25)
- ICAM1 (intercellular adhesion molecule 1)
- CENPF (centromere protein F)
- TOP2A (DNA topoisomerase II alpha)
- TPX2 (TPX2 microtubule nucleation factor)
- ESYT2 (extended synaptotagmin 2)
- NCKAP1 (NCK associated protein 1)
- HNRNPA1 (heterogeneous nuclear ribonucleoprotein A1)
- DSCAM (DS cell adhesion molecule)
- FLNB (filamin B)
- MAP4K4 (mitogen-activated protein kinase kinase kinase kinase 4)
- HOOK2 (hook microtubule tethering protein 2)
- FLNA (filamin A)
- TNIP1 (TNFAIP3 interacting protein 1)
- SPAG9 (sperm associated antigen 9)
- OGA (O-GlcNAcase)
- CALM2 (calmodulin 2)
- PCBP2 (poly(rC) binding protein 2)
- MKI67 (marker of proliferation Ki-67)
- COL6A1 (collagen type VI alpha 1 chain)
- RAB1A (RAB1A, member RAS oncogene family)
- YEATS2 (YEATS domain containing 2)
- LOXL2 (lysyl oxidase like 2)
- TGFBR1 (transforming growth factor beta receptor 1)
- WAC (WW domain containing adaptor with coiled-coil)
- DDIT4 (DNA damage inducible transcript 4)
- NRIP1 (nuclear receptor interacting protein 1)
- ITGA5 (integrin subunit alpha 5)
- FAM13A (family with sequence similarity 13 member A)
- FOXJ3 (forkhead box J3)
- TFG (trafficking from ER to golgi regulator)
- OGT (O-linked N-acetylglucosamine (GlcNAc) transferase)
- HELZ (helicase with zinc finger)
- UBA6 (ubiquitin like modifier activating enzyme 6)
- CKAP5 (cytoskeleton associated protein 5)
- ATP13A3 (ATPase 13A3)
- ADAM17 (ADAM metallopeptidase domain 17)
- PPP1CB (protein phosphatase 1 catalytic subunit beta)
- GPCPD1 (glycerophosphocholine phosphodiesterase 1)
- WWTR1 (WW domain containing transcription regulator 1)
- RAD21 (RAD21 cohesin complex component)
- CTNNBL1 (catenin beta like 1)
- CD109 (CD109 molecule)
- PTPN14 (protein tyrosine phosphatase non-receptor type 14)
- RLIM (ring finger protein, LIM domain interacting)
- SFPQ (splicing factor proline and glutamine rich)
- UBR5 (ubiquitin protein ligase E3 component n-recognin 5)
- TRIO (trio Rho guanine nucleotide exchange factor)
- IGFN1 (immunoglobulin like and fibronectin type III domain containing 1)
- CD44 (CD44 molecule (IN blood group))
- KCNMA1 (potassium calcium-activated channel subfamily M alpha 1)
- PALM2AKAP2 (PALM2 and AKAP2 fusion)
- DIAPH3 (diaphanous related formin 3)
- RBM39 (RNA binding motif protein 39)
- COL7A1 (collagen type VII alpha 1 chain)
- KMT2E (lysine methyltransferase 2E (inactive))
- PPP2R2A (protein phosphatase 2 regulatory subunit Balpha)
- AFAP1 (actin filament associated protein 1)
- RAB8B (RAB8B, member RAS oncogene family)
- ARRDC3 (arrestin domain containing 3)
- SMOX (spermine oxidase)
- HMGB2 (high mobility group box 2)
- AFDN (afadin, adherens junction formation factor)

Decreased expression (100):
- VIM (vimentin)
- MT2A (metallothionein 2A)
- TIMP3 (TIMP metallopeptidase inhibitor 3)
- FTL (ferritin light chain)
- TMSB10 (thymosin beta 10)
- COL1A2 (collagen type I alpha 2 chain)
- COL1A1 (collagen type I alpha 1 chain)
- HLA-B (major histocompatibility complex, class I, B)
- GAPDH (glyceraldehyde-3-phosphate dehydrogenase)
- B2M (beta-2-microglobulin)
- PSD3 (pleckstrin and Sec7 domain containing 3)
- HSP90B1 (heat shock protein 90 beta family member 1)
- PTMA (prothymosin alpha)
- RRBP1 (ribosome binding protein 1)
- SPARC (secreted protein acidic and cysteine rich)
- SERPINE2 (serpin family E member 2)
- IQCJ-SCHIP1 (IQCJ-SCHIP1 readthrough)
- SLIT2 (slit guidance ligand 2)
- CDH13 (cadherin 13)
- ASPH (aspartate beta-hydroxylase)
- ZBTB20 (zinc finger and BTB domain containing 20)
- LRRFIP1 (LRR binding FLII interacting protein 1)
- PTPRG (protein tyrosine phosphatase receptor type G)
- TPM4 (tropomyosin 4)
- EGR1 (early growth response 1)
- MAGI2 (membrane associated guanylate kinase, WW and PDZ domain containing 2)
- RPL35A (ribosomal protein L35a)
- TPT1 (tumor protein, translationally-controlled 1)
- TMEM158 (transmembrane protein 158)
- FRMD4A (FERM domain containing 4A)
- TMEM178B (transmembrane protein 178B)
- RPLP1 (ribosomal protein lateral stalk subunit P1)
- HSPA5 (heat shock protein family A (Hsp70) member 5)
- S100A6 (S100 calcium binding protein A6)
- RPS19 (ribosomal protein S19)
- ACTG1 (actin gamma 1)
- CALR (calreticulin)
- IFITM3 (interferon induced transmembrane protein 3)
- LOC102724023 (glutamine amidotransferase class 1 domain containing 3B)
- PDIA3 (protein disulfide isomerase family A member 3)
- MARCKS (myristoylated alanine rich protein kinase C substrate)
- RPL37A (ribosomal protein L37a)
- GNAS (GNAS complex locus)
- LMAN1 (lectin, mannose binding 1)
- SLC38A2 (solute carrier family 38 member 2)
- ITPR1 (inositol 1,4,5-trisphosphate receptor type 1)
- RPLP2 (ribosomal protein lateral stalk subunit P2)
- IFI16 (interferon gamma inducible protein 16)
- LOX (lysyl oxidase)
- AKAP9 (A-kinase anchoring protein 9)
- S100A9 (S100 calcium binding protein A9)
- RAB7A (RAB7A, member RAS oncogene family)
- MAGED1 (MAGE family member D1)
- IFI6 (interferon alpha inducible protein 6)
- SERF2 (small EDRK-rich factor 2)
- S100A10 (S100 calcium binding protein A10)
- EIF4G3 (eukaryotic translation initiation factor 4 gamma 3)
- RPS6 (ribosomal protein S6)
- CHD9 (chromodomain helicase DNA binding protein 9)
- NRP1 (neuropilin 1)
- SP100 (SP100 nuclear body protein)
- NAV1 (neuron navigator 1)
- TNNC1 (troponin C1, slow skeletal and cardiac type)
- NBEA (neurobeachin)
- TPM1 (tropomyosin 1)
- PFN1 (profilin 1)
- PKM (pyruvate kinase M1/2)
- ZSWIM6 (zinc finger SWIM-type containing 6)
- RPS13 (ribosomal protein S13)
- MBD5 (methyl-CpG binding domain protein 5)
- EIF1 (eukaryotic translation initiation factor 1)
- APCDD1L (APC down-regulated 1 like)
- BICD1 (BICD cargo adaptor 1)
- HERC4 (HECT and RLD domain containing E3 ubiquitin protein ligase 4)
- CAVIN1 (caveolae associated protein 1)
- RPL23 (ribosomal protein L23)
- RAB2A (RAB2A, member RAS oncogene family)
- IGFBP3 (insulin like growth factor binding protein 3)
- RPS21 (ribosomal protein S21)
- LMNA (lamin A/C)
- RPL36 (ribosomal protein L36)
- COPB2 (coat protein complex I subunit beta 2)
- BCAT1 (branched chain amino acid transaminase 1)
- OXR1 (oxidation resistance 1)
- HM13 (histocompatibility minor 13)
- RPS3 (ribosomal protein S3)
- RPS8 (ribosomal protein S8)
- MTHFD1L (methylenetetrahydrofolate dehydrogenase (NADP+ dependent) 1 like)
- ZMYND8 (zinc finger MYND-type containing 8)
- SLC24A3 (solute carrier family 24 member 3)
- SPDYA (speedy/RINGO cell cycle regulator family member A)
- IER3 (immediate early response 3)
- IFIH1 (interferon induced with helicase C domain 1)
- IARS1 (isoleucyl-tRNA synthetase 1)
- P4HA2 (prolyl 4-hydroxylase subunit alpha 2)
- PPIB (peptidylprolyl isomerase B)
- RPS12 (ribosomal protein S12)
- BLZF1 (basic leucine zipper nuclear factor 1)
- INTS6 (integrator complex subunit 6)
- RPL34 (ribosomal protein L34)
